Set: GSE193258,GSE193259 2 V 1 OSIMERTINIB HUMAN
Species: Homo sapiens
Database: Enrichr library RummaGEO DrugPerturbations 2025
Study: GSE193258, GSE193259
Set type: genes differentially expressed after treatment with a drug or compound
Resource: https://rummageo.com/

Up-regulated or higher (229):
AASDHPPT, ACD, AIFM1, AMER1, ANP32E, APMAP, ARSK, ASPHD1, ATM, ATP11C, ATP13A1, ATP5MC2, ATP8B2, ATP8B3, BLMH, C5orf24, C5orf63, CACNG3, CCDC88A, CCN5, CCS, CDON, CELSR3, CEP170, CGGBP1,
CHRNB1, CLASP2, CLPSL2, COL6A2, COMMD6, CSNK2A2, CT45A1, CT45A8, CTSF, CUL4B, DECR2, DHX30, DIXDC1, DMBT1, DNAH5, DOK7, DYNC1LI1, ECSIT, EIF3E, EIF4B, ELP3, ENKD1, ENPEP, FAM117A, FAM162A,
FAM53C, FAT4, FILIP1L, FKBP1A, FMNL1, FOXO3B, FZD9, GBE1, GDPD5, GFM2, GFRA1, GMCL2, GNL3, H2BC9, HEATR1, HIP1R, HORMAD1, HRK, HSDL2, HUWE1, IDH3B, IFI30, IL31RA, INTS11, JMY,
JPH2, KAT6B, KDM1A, KDM2A, KIAA1143, KIF3A, KIZ, KRABD1, LAPTM4B, LARS1, LARS2, LBP, LETMD1, LGALS12, LMNB2, LTA4H, LYST, LZTFL1, MAP2K7, MAU2, MAVS, MED14, MINK1, MMS19, MOSPD1,
MRPS30, MTG2, MTUS1, NAA20, NACA, NADK2, NAP1L1, NCOR1, NDUFV1, NFIX, NFYB, NIPAL2, NKAPD1, NLGN2, NMT2, NUP88, OTOF, P3H2, PALS2, PBX1, PCDHA8, PCDHGB4, PCNX4, PDCD4, PDGFRB,
PDHB, PEAK1, PFAS, PIM2, PLEKHG5, POLR1E, PPM1E, PRRG1, PRUNE2, QPRT, QTRT1, RAB29, RAD17, RB1CC1, RBSN, RHOBTB3, RMND5A, RNF123, RPL11, RPL14, RPL15, RPL18A, RPL22L1, RPL26, RPL32,
RPL34, RPL35A, RPL36, RPL5, RPL7, RPS12, RPS13, RPS24, RPS25, RPS27, RPS4X, RPUSD4, RRM2B, RRP12, RSAD1, SACS, SARM1, SAT2, SCAMP1, SEC14L4, SEPTIN6, SETD2, SETDB1, SFMBT1, SLC23A1,
SLC25A37, SLC25A38, SLC35E2B, SMARCA4, SMARCC1, SMIM26, SNAPC4, SOAT1, SSBP2, STX16, STX2, SYT12, TBC1D9, TBL1X, TCEAL9, TFAP2A, TFPI, THBS3, TMEM230, TMOD2, TNIK, TOP2B, TRPC1, TSKS, TTC3,
TTC33, TWNK, UBE2V2, UBE4B, UQCC5, USH1C, USP19, USP20, VHL, VIRMA, WASF1, WDR35, WDR6, WDR81, YY2, ZBTB10, ZBTB47, ZCCHC3, ZCCHC7, ZDHHC8, ZMYM3, ZNF324B, ZNF426, ZNF485, ZNF654,
ZNF667, ZNF814, ZSWIM8, ZYG11B

Down-regulated or lower (285):
ABCC2, ABHD2, ACBD6, ACOX1, ADGRF1, AKAP9, ALCAM, ALKAL1, ANK3, ANXA7, AP1M2, AREL1, ARHGAP12, ARHGAP27, ARHGDIB, ARK2N, ATL1, ATP1B1, AUTS2, B3GNT2, B3GNT3, BANK1, BEX3, BMAL2, BNIP2,
BPGM, BRD7, BUB1B-PAK6, BUD23, C1GALT1, CCDC97, CD82, CD9, CELSR1, CFH, CFLAR, CLDN12, CLDN3, CLDN7, CLDN8, CNTNAP3, CPA6, CREB3L2, CRISPLD1, CROT, CTTNBP2, CUL3, CXCR1, CYP4F3, CYP51A1,
DCPH1, DDX18, DGCR6L, DGKH, DHX15, DICER1, DMRTA2, DOCK2, DOCK8, DOCK9, DRD1, ECH1, EHF, EMP2, EPCAM, EPHA1, ERBB3, ERC2, ERG28, ERLN, ESD, ETV4, EXOC2, FARP1, FBP1,
FBXO34, FGD6, FGF20, FKBP3, FOXA1, FSIP2, FUCA1, FUT3, FZR1, GALNT5, GCHFR, GCLC, GLUL, GOLGA7B, GPD2, GRHL1, GRHL2, GSPT2, H1-0, HAS3, HECTD1, HID1, HIRIP3, HLA-C, HMGA2,
HMGB3, HMGN1, HOOK1, HOXA1, HOXB3, HOXD11, HS3ST1, IGSF3, INIP, IQCE, IRX1, ITGB2, ITPKA, KANK1, KCNK2, KIF21B, KLF5, KLF9, KLRF1, LAMA4, LAMB3, LAMC2, LCAT, LGALSL, LIPH,
LLGL2, LMNTD2, LMO3, LPIN2, MACC1, MAP3K5, MAP3K9, MAP7, MAPK13, MBNL3, MDH1, MED29, MEST, METTL27, MFSD11, MFSD6, MFSD6L, MICU3, MMUT, MPP3, MPP7, MREG, MSLN, MST1R, MUC20,
MYCN, MYEF2, MYH14, MYO1D, MYO5C, N4BP3, NAALADL2, NALF2, NAPRT, NCEH1, NDNF, NEBL, NFU1, NGRN, NHERF2, NOTCH3, NPAS2, NPBWR2, NPC2, PABPC4L, PATJ, PAX9, PFKFB2, PIWIL1, PLAT,
PLEKHA7, PLEKHG4B, PLS1, POLH, POMC, PON3, PPARD, PPP1R9A, PRKCH, PRPF38B, PRSS22, PRSS36, PSD4, PSMC4, PTPRT, RAB15, RAB38, RAB3B, RAPGEF5, RFFL, RNASE1, RNF138, ROGDI, RPL9, RPS4Y1,
RREB1, RTKN, SACK1E, SACK1F, SAMD12, SANBR, SCAMP2, SDCBP2, SDR16C5, SDR42E1, SEMA4D, SESTD1, SFT2D2, SGCE, SIDT1, SLC1A1, SLC22A23, SLC26A5, SMG7, SMIM29, SNRNP200, SOS2, SPINT1, SPRED1, SRP68,
SRPK1, ST20-MTHFS, STARD10, STEAP1, STK26, STRN, STX1A, SUCO, SYK, SYNE2, SYNGR2, SYT17, SYTL2, TAOK3, TBL1Y, TBXT, TC2N, TET3, TGFA, TIMCC, TMC4, TMEM63A, TMEM63B, TMEM87A, TMEM87B,
TMSB4Y, TPMT, TRAF4, TRIM26, TRIM29, TRPC6, TSPAN1, TSPAN13, TSPYL5, TTC9, TWIST2, TXNDC17, UBXN4, UFM1, UGGT1, USP9Y, UTY, VAMP8, VEGFC, VGLL1, VLDLR, VPS36, VRK2, VWA2, WASL,
WSCD1, XRCC1, YLPM1, ZDHHC21, ZFAND6, ZFY, ZNF318, ZNF367, ZNF410, ZNF519
